Organism: Homo sapiens
Source: Harmonizome dataset Tahoe Therapeutics Tahoe 100M Perturbation Atlas
Set type: drug perturbation
Association: gene-drug perturbation associations by differential expression of gene following drug perturbation
Measurement: gene expression by RNA-seq

Increased expression (100):
AREG, ITGB1, GAPDH, TMEM41B, UAP1, YBX3, YAP1, PDE4D, PABPC1, HNRNPA1, HSP90AA1, STARD4, SFPQ, RRM2, PDGFC, CCNL1, SMURF2, HSP90AB1, TPI1, SLC38A2, RTN4, VMP1, JMJD1C, PCBP2, UBC,
SMC4, NCEH1, RPS7, EEF1A1, ADGRG6, NAP1L1, TOP2A, RPS12, KDM5A, RPL9, PFN1, MCL1, ERRFI1, TUBA1B, ERBIN, ZFAND6, RIMKLB, XPOT, CLTC, H3-3B, PCM1, PTMS, SP3, TBK1, SREK1,
RPL3, MDM2, EIF5, EGLN1, MSH6, BIRC2, BNIP3L, EIF4G2, TJP1, ADAM17, TPM3, HNRNPA2B1, CHD1, MED13L, USP9X, FXR1, PSMA7, HELLS, PHC3, ANKRD17, EEF1G, ITSN2, MYL12B, PSME4, ITGA2,
RCOR1, KPNA4, CLPTM1L, EXOC6B, GATAD2B, C6orf62, PNN, RB1CC1, RBMX, NPC1, MSN, TUBA1C, ECT2, RPLP0, AKT3, NEK7, VCL, SSRP1, PPIA, DIAPH1, NACA, KDM6A, CSGALNACT2, DDX5, ATAD2B

Decreased expression (100):
TMSB10, PTMA, RPL35A, HSP90B1, VIM, RPLP1, EHBP1, SCD, ROBO2, PCDH7, SERPINB2, CUBN, RAB7A, LRRTM4, NLGN1, CLDN1, AHNAK, TAS2R14, HDLBP, ZNF804A, SYT1, MGAT4C, CANX, RPL38, EIF2AK1,
CCND1, HSPA5, RPL34, ERO1A, VDAC1, SLC38A1, DLC1, DPYD, FTL, ALDH1A1, SEMA3A, TPM4, ADIPOR2, HMGB1, TMEM123, RPL12, PITPNC1, KPNB1, TRIO, EGR1, RPS19, FUS, NHSL1, RASAL2, PDIA3,
GNAS, SEMA3C, HMGA2, PTGES3, SLC7A11, SLC2A3, HSPD1, AFF4, CNRIP1, HERC4, NPR2, RLF, CCT4, AGAP1, SPIDR, SEPTIN7, WDR45B, IFIH1, RPL19, YBX1, MYL12A, ANKIB1, SPDYA, RPS27, GPHN,
EFNA5, ANXA2, RPL32, ARL6IP1, TUBB, SEC31A, RPS20, VTI1A, SQSTM1, FGFR1, RIMS2, EEF1D, EIF4G3, FSTL5, TEAD1, ZBTB20, RAB1A, DDX17, RPS29, UBB, LARP1, HSPB1, NEBL, PEG10, RPL8

Gene set: Ciclopirox_A-427
Ciclopirox perturbation in A-427 cell line (Tahoe Therapeutics)
